Organism: Homo sapiens
Source: CM4AI KOLF21J CRISPRi Gene Perturbation Atlas, Harmonizome

Up-regulated genes (254):
ABCA12, ABCA9, ABCB1, ABCC11, ADAM20, ADAM29, ADAMTSL5, ADCK5, ADRA2A, AHRR, ALX4, ANKRD33, ANKRD53, APOBEC3G, APOL1, AQP3, ARHGEF4, ARLN, ART1, AVPR1A, BICD1, BIN2, BMP5, BTNL9, C10orf67,
C12orf57, C19orf38, C19orf84, C1orf116, C1orf141, C1orf167, C1orf87, C1QL3, CBX4, CCDC63, CCDC83, CCDC85B, CD5, CEBPD, CELA1, CER1, CFAP74, CHADL, CLDN23, CMPK1, COMMD3, CPED1, CRACDL, CRIP1, CSDC2,
CSF1, CXCL1, CYP2C19, CYP2E1, DEFB1, DENND6B, DKKL1, DLGAP1, DNAJB13, DRC5, DSEL, DUXB, EMCN, ENOSF1, ERICH2, ESCO1, EVI2B, EXOC3L2, F11, F13B, FAM13C, FAM181B, FAM221B, FAM229A, FBXO15,
FGF16, FLACC1, FLNC, FNDC1, FNDC8, FOXM1, FRMPD2, FSHR, GABRR3, GALNT9, GARIN6, GCKR, GGT6, GJA10, GJA4, GLIPR1L1, GLRA3, GMNC, GOLGA6L4, GP2, GPAA1, GPN3, GPR34, GPR61, GTPBP6,
H4C1, HCRT, HGD, HLX, HSD17B13, HUS1B, IFIH1, IGSF5, IL1R1, IL22RA1, IL2RB, IPO5, JPH4, KCNJ11, KCNJ13, KCNK9, KCNQ4, KIF27, KIRREL1, KLF4, KLK6, KLRF1, KMT5C, KNG1, KRT20,
LAMB1, LCT, LENEP, LENG9, LOC124902436, LOC124903233, LONP1, LRRC14B, LRRC24, LRRC45, LRRC72, LRTM3, LTB, LY6G6C, MAGEA12, MARCHF9, MARS2, MID2, MOSPD1, MSC, MYF6, MYH15, MYO1G, MYOZ2, NBPF20,
NHLRC4, NOD2, NOS3, NPIPB8, NRN1, ODR4, OIT3, OLIG3, OPN5, OR1G1, OR2AG1, OR2D3, OR52H1, OR52N5, ORM2, OVGP1, OXGR1, P2RY8, PCDHGB2, PEX11G, PHOSPHO1, PIGZ, PIWIL1, PKP2, PLA2G4B,
PLAAT3, PLCXD2, PLSCR2, POU3F3, PPEF1, PPP1R1B, PPP1R42, PRB2, PRB3, PRELP, PRH1, PRR23A, PRSS3, PTGER1, PTGER4, R3HDML, RAB27A, RAB3A, RAC2, RBP4, REP15, RERGL, RFX6, RPL10, RPS10,
RTL5, RTN4, RXFP1, S100A2, SACK1D, SAMD8, SCNN1B, SEC14L6, SH2D6, SLA2, SLC25A6, SLC30A10, SNCG, SNX27, SP2, SPATA45, SPDYE2B, SPEM1, STYXL2, SULT6B1, SV2B, TAFA3, TAS1R1, TAS2R5, TBX20,
TEX53, TFAP2A, THEM4, THSD7A, TLCD2, TMEM187, TMEM272, TMEM50A, TNFSF10, TRAPPC2B, TRIM74, TRPM6, TSKS, TSPAN8, UCN, VMO1, VSX2, WDR87, WDR89, YY2, ZBTB40, ZDHHC11B, ZFP28, ZNF25, ZNF471,
ZNF492, ZNF547, ZNF593OS, ZNF831

Silenced gene: HYLS1
